Organism: Homo sapiens
Source: Enrichr library L1000 Kinase and GPCR Perturbations
Set type: genes differentially expressed after knockdown, knockout, mutation or overexpression of the named gene
Resource: https://clue.io/

Up-regulated or higher (300):
AANAT, ACVR1B, ADAMTS8, ADAP1, ADM2, ADRB1, AFF3, AGFG2, AIRE, AJAP1, AKAP5, AP4E1, ARHGAP1, ASMTL-AS1, AVPR1A, B3GALT2, BAIAP2L2, BFSP2, BTNL2, CACNA1G, CCDC81, CCT8L2, CDH8, CDK2, CDKL1,
CDX4, CFAP46, CHD5, CHRNA4, CHRNB4, CHRND, CLDN11, CLDN17, CMA1, COL4A3, COPS7B, CRHR1, CRHR2, CRYBA4, CRYBG2, CSF2, CSHL1, CSRNP3, CTAGE11P, CTDSPL, DBT, DGCR5, DNAH17, DOCK5, DOT1L,
DPEP1, DRD2, DRD3, DUSP14, EDA, EFNA2, EGF, EMX1, EPM2A, ESRRB, ESS2, FAM182A, FAM204A, FCGR1A, FETUB, FFAR3, FGF16, FGFR2, FHL2, FLJ20712, FLJ22184, FN3K, FOXE3, FRMD1, FSTL4,
GAB1, GHSR, GJC2, GLRA1, GPC1, GPR173, GPR50, GPR75, GRIA1, GRIA4, GRID2, GRK1, GRM5, GRM7, GSG1, GUCA1A, GUCY1A2, GUCY2F, H3-4, H4C7, HAPLN2, HCG4, HCN4, HCRTR1, HES2,
HMHB1, HOXC5, HR44, HSPA12A, HTR1A, IGSF9B, IL12RB1, IL23A, IL3, IL36R, ILK, INSL6, INTS1, JMJD6, KCNAB1, KCNB2, KCND3, KCNIP2, KCNJ5, KCNK13, KIF26B, KISS1, KLF8, KLHL35, KRT19P2,
KRT36, KRT84, KRT8P12, KRT9, LAMB4, LATS1, LCOR, LFNG, LHX3, LILRB5, LOC100093698, LOC100131298, LOC729164, LRRC3, LRRN2, LRTM1, MAGEB3, MAGEC3, MAML3, MAPK4, MAPRE2, MARK2, MASP1, MED31, MGAT3,
MIF, MINDY2, MIP, MPIG6B, MRPL41, MTERF4, MTUS2, MUC7, MYCNOS, MYEF2, MYF5, MYO7B, NAG18, NCR3, NDUFV1, NECTIN1, NEUROD4, NF2, NFATC3, NHERF4, NOVA2, NOX3, NPVF, NPY4R, NR2E3,
NR4A1, NR5A1, NRDE2, NTN3, NUCLEOLIN, NXPH3, OMP, OPN1SW, OPRL1, OR10H2, OR11A1, OR2B6, OR2F2, OR2S2, OR3A1, OR6A2, OR7A10, P2RX2, PARP1, PAX4, PCDH11Y, PCDHGA9, PDIA2, PDZD7, PHLDB1,
PICALM, PITPNM3, PITX3, PKD2L2, PLA2G2E, PLA2G2F, PLCB3, PLEKHG3, PLSCR2, PMFBP1, POU3F3, PPARA, PPIL6, PPP2R5A, PRAMEF10, PRDM12, PRELP, PRKACA, PRKAG2, PRKCG, PRKG1, PRKN, PRMT8, PRO2964, PRSS50,
PSG3, PSMD4, PTTG2, PVT1, PWAR5, RAB40AL, RAE1, RAP1GAP, RASGRF1, RAVER2, RBMXL2, RBPJL, RCVRN, RLBP1, RNF17, RNF25, RPL37, RS1, RXFP3, RYR2, SAA3P, SAG, SCN7A, SEMA3B, SEMA3E,
SERINC1, SGCD, SH2D3A, SHH, SIGLEC8, SIKE1, SIRT4, SLC24A2, SLC25A4, SLC25A42, SLC4A3, SLC4A5, SLC6A11, SLC6A2, SLC7A4, SLC8A1, SLC9A3, SMNDC1, SP2, SPOCK3, ST8SIA3, TACR1, TAS2R13, TBC1D29P, TBX1,
TCP11L1, TDRKH, TEF, TEX12, TLL2, TLX2, TMOD2, TNFRSF4, TTC22, TTPAL, ULBP1, VENTX, WNT6, ZFP2, ZNF3, ZNF304, ZNF343, ZNF460, ZNF471, ZNF549, ZNF550, ZNF667, ZNF749, ZNF79, ZSWIM1

Down-regulated or lower (300):
ABCG4, ACAD10, ACRV1, ADAM20, ADAM22, ADCY10, ADO, ADRA1A, AGK, AGO1, AGPAT3, AMELY, AMOT, ANKRD26, ARMCX4, ARR3, ART1, ATF7, ATG10, B4GALNT1, B4GALT7, BLMH, BTBD7, C2CD2L, CACTIN,
CAPN7, CCDC86, CCL16, CD101, CDH18, CDK16, CELSR3, CFAP70, CHERP, CHRNA10, CHRNB3, CIRBP, CLCN7, CNGB3, CNOT1, COA1, COX10, COX7C, CRISP1, CROCCP3, CRYGC, CTAGE1, CYLC1, CYP2A13, CYSLTR2,
DCTD, DLD, DMWD, DNAH3, DNAJC16, DNAJC28, DNMT3B, DOCK6, DPF3, EEF1A1, EEF1G, EEF2KMT, EFR3B, EHMT2, ELK1, EML3, EXOC1, EZH1, F2RL3, FAM120A, FAM182B, FAM53C, FAM66D, FBXL4, FHIP2B,
FLJ21369, FOXC2, FOXJ2, FRS3, FSHR, G6PC2, GABRG3, GCGR, GCN1, GEMIN7, GFOD2, GJB4, GLP1R, GLRA2, GNAS, GNPDA1, GOLGA2P5, GPATCH4, GPATCH8, GRM1, GTF2E2, GTPBP3, HACL2, HDAC6, HERC2P3,
HGH1, HTR6, HTT, IFNA4, IFNA6, IKZF4, IL21, IMPG2, INVS, JADE2, JPT2, JRK, JTB, KCNA2, KCNA4, KIAA0087, KIAA0509, KIR3DX1, KLHL22, KPNA3, KRT38, KSR1, LARS2, LIMD1, LIMK1,
LINC00474, LOC100127972, LOC100272228, LOC100287590, LOC145678, LOC155060, LOC644450, LY6G6E, MADD, MAGEB4, MAN1A2, MAP2K2, MKRN2, MRPL19, MRPS14, MRPS16, MTMR8, MUC8, MYCBP, MYH15, NAGA, NAGLU, NCOA3, NDST2, NDUFB3,
NELFA, NENF, NEURL1, NEUROD6, NIPSNAP1, NKIRAS2, NLRP1, NOP14-AS1, NOS2, NRF1, NSD1, NSUN7, NUDT18, NUDT7, OCM2, OPRM1, OR12D3, OR2J2, OR52A1, OR7A5, OXSM, PADI4, PCDHA5, PCDHB1, PDC,
PDE11A, PDE6A, PEMT, PEX5L, PHAF1, PHF8, PIGO, PIWIL1, PLA2G3, PLAAT2, POFUT1, POLQ, POMT1, POU4F2, POU6F1, PPP2R1B, PPP2R5E, PRAF2, PRDM16, PRELID3A, PRUNE1, RAB11FIP3, RAB26, RCC1L, RGR,
RGS6, RGSL1, RPL12, RPL13A, RPL15, RPL21, RPL27, RPL30, RPL32, RPL39, RPL41, RPL7A, RPL9, RPLP0, RPS10, RPS12, RPS13, RPS14, RPS15A, RPS18, RPS19, RPS23, RPS27, RPS29, RPS4X,
RPS6, RPSA, RREB1, RUNX2, S1PR2, SAFB2, SAGE1, SCAND2P, SEC22A, SFI1, SHPK, SIN3B, SIRPB1, SIRT5, SKP1, SLC14A2, SLC19A1, SLC25A14, SLC37A4, SLC39A9, SLC6A6, SMAD9, SMIM7, SNTB2, SPACA1,
SPEF1, SPINT3, SPPL2B, SRRM1, STK11, STRADA, STUB1, STX10, SUZ12, SYCP1, TAAR3P, TADA3, TAFAZZIN, TASOR, TBL1Y, TBX6, TCERG1, TCL6, TFDP3, THTPA, TIMELESS, TIMM8A, TNPO2, TPT1, TRAPPC14,
TRAV8-3, TRBV10-2, TRIM48, TRIM62, TRPM3, TSPY1, TTLL3, TYK2, TYW1, UBE2Z, UNC119, VIPR2, VPS13B, VPS4A, WDR59, WIZ, WSCD2, ZC3H13, ZDHHC24, ZFP64, ZMIZ2, ZNF354A, ZNF639, ZNF76, ZNF764

Gene set: BMPR1A knockdown 96h A375
